Organism: Mus musculus
Source: KEA3, kinase perturbations GEO library
Content: genes that change after a single kinase is perturbed (GEO study)

Genes (246):
1700049E17Rik1, 1700091H14Rik, Zfp998, 2610042L04Rik, 4930466F19Rik, 4930578G10Rik, Speer1m, 4933409K07Rik, 5031410I06Rik, Pramel39-ps, Abhd14a, Acta1, Actc1, Adck1, AI837181, Aldh2, Amy2a4, Amy2a5, Ankrd1, Anxa3, Arhgef12, Atp2a1, AY036118, Bhlhe40, Ccdc8,
Ccl19, Ccn1, Ccnd1, Ccnd3, Cdc42ep5, Cebpb, Clmp, Col26a1, Cxcl3, Cyp3a44, Dag1, Ddah2, Dnah7b, Pramel55, Ehd2, Entpd4, Eps8l1, Fhl3, Fkbp5, Fos, Frem1, Fscn1, G530011O06Rik, Gas1, Gm10340,
Gm10375, Gm10406, Gm10409, Gm2192, Gm10670, Msantd5f6, Gm14632, Gm14819, Gm16405, Gm20747, Gm20806, Gm20809, Gm20815, Gm20831, Gm20852, Gm20854, Gm20865, Gm20917, Gm2237, Btbd35f2, Btbd35f5, Btbd35f12, Gm2888, Gm3020, Gm3173,
Gm3373, Gm3500, Gm3636, Gm3642, Gm3696, Gm3893, Eif1ad6, Vmn1r246, Gm4297, Obox7, Gm5622, Eif1ad7, Gm5796, Gm5797, Gm5859, Gm5891, Gm7609, Gm3892, Gm8267, GMCL1L, Gnas, H2ac4, H6pd, Heyl, Hspg2,
Id3, Ier2, Igdcc4, Inf2, Irf2bp2, Jund, Kdm6b, Klf9, Klra5, Krtap20-2, LOC100048884, Map3k6, Meg3, Mgarp, Mir27a, Mup2, Mup3, Mup6, Mup7, Myh4, Mymk, Myog, Nckap5l, Nfkbie, Nmnat2,
Nnmt, Nppc, Nr1d1, Nr4a1, Nrep, Obox3, Obox5, Olfml2a, Olfml2b, Or8k24, Or10ag59, Or5w11, Or9m2, Or5d39, Or5d41, Or10al2, Or4p22, Or4a77, Or14j5, Or14j6, Or4f52, Or4k36, Or10ak16, Or10ak11, Or5b124,
Or5w22, Or2aj4, Or5h23, Or5ac21, Or14c39, Or1j10, Or1j11, Or1j14, Or1j18, Or1j19, Or5p61, Or5p63, Or5p64, Or5p73, Or5p78, Or1ad8, Or5p81, Or10a3n, Or51a25, Or52e19, Or51v14, Per1, Popdc2, Prr5, Pvalb,
Rarres1, Rhbdf1, Rhoh, Rprl2, Rps21, Rps27l, Rps29, Rtn2, Saa3, Sly, Slc16a3, Slc39a14, Slc7a8, Snord115, Snord116, Socs3, Sowahc, Sp140, Speer3, Speer4d, Speer8-ps1, Spry1, Srsy, Ssty1, Ssty2,
Ssxb9, Tnfaip3, Tns2, Tnxb, Trf, Unc45a, Usp2, Vmn1r-ps79, Vmn1r112, Vmn1r114, Vmn1r117, Vmn1r118, Vmn1r126, Vmn1r132, Vmn1r139, Vmn1r142, Vmn1r143, Vmn1r148, Vmn1r149, Vmn1r151, Vmn1r152, Vmn1r155, Vmn1r157, Vmn1r158, Vmn1r159,
Vmn1r179, Vmn1r2, Vmn1r20, Vmn1r216, Vmn1r34, Vmn1r93, Vmn2r28, Vmn2r30, Vmn2r33, Vmn2r34, Vmn2r35, Vmn2r37, Vmn2r42, Vmn2r48, Vmn2r51, Vmn2r75, Vmn2r84, Vmn2r85, Vmn2r86, Zbtb16, Zfp600

Set: MET KO MOUSE GSE55490 SAMPLE 1485
